CPC006 RMUGS 6H-BRD-A31107743-0.09
Homo sapiens, Enrichr library LINCS L1000 Chem Pert

Set type: genes differentially expressed after treatment with a drug or compound
Resource: https://clue.io/

Up-regulated or higher (53):
ACKR4, ACTN2, ADH5, AMACR, ARHGAP25, ART3, ASRGL1, ATP11B, ATP2C1, ATP6V0E1, B4GALT1, BOP1, C2CD5, C2orf68, C2orf72, C5, CACTIN, CASP6, CCKBR, CCL25, CDHR1, CLTB, DOHH, DRD1, EDEM3,
EFR3B, ENSA, ERLIN1, FAM117A, GDI2, GNAT1, GREM2, GYG2, HCG4B, HCK, HS2ST1, LARP4, POLR1HASP, PPP1R14D, RMC1, RPA2, SIRAL2, SLC27A3, SMNDC1, SNHG20, ZNF839, ZNF84, ZNF93, ZNHIT1, ZNRF4,
ZP2, ZPBP, ZRSR2

Down-regulated or lower (44):
- REEP4 (receptor accessory protein 4)
- OR10J1 (olfactory receptor family 10 subfamily J member 1)
- CDK5RAP3 (CDK5 regulatory subunit associated protein 3)
- ATP5MJ (ATP synthase membrane subunit j)
- ZWINT (ZW10 interacting kinetochore protein)
- TBC1D9 (TBC1 domain family member 9)
- COL10A1 (collagen type X alpha 1 chain)
- LLPH (LLP homolog, long-term synaptic facilitation factor)
- RREB1 (ras responsive element binding protein 1)
- BMP7 (bone morphogenetic protein 7)
- ADAR (adenosine deaminase RNA specific)
- NPEPL1 (aminopeptidase like 1)
- PKLR (pyruvate kinase L/R)
- IGHM (immunoglobulin heavy constant mu)
- BSPRY (B-box and SPRY domain containing)
- ECE2 (endothelin converting enzyme 2)
- CD164 (CD164 molecule)
- NPRL3 (NPR3 like, GATOR1 complex subunit)
- COIL (coilin)
- TADA3 (transcriptional adaptor 3)
- YRDC (yrdC N6-threonylcarbamoyltransferase domain containing)
- CLEC16A (C-type lectin domain containing 16A)
- HSPH1 (heat shock protein family H (Hsp110) member 1)
- CRYGB (crystallin gamma B)
- ZNF768 (zinc finger protein 768)
- FBXO11 (F-box protein 11)
- HSPG2 (heparan sulfate proteoglycan 2)
- ALMS1 (ALMS1 centrosome and basal body associated protein)
- DICER1 (dicer 1, ribonuclease III)
- HOXB8 (homeobox B8)
- RPA1 (replication protein A1)
- WSB2 (WD repeat and SOCS box containing 2)
- ITGA8 (integrin subunit alpha 8)
- MYCBP2 (MYC binding protein 2)
- SOX11 (SRY-box transcription factor 11)
- ITGB3BP (integrin subunit beta 3 binding protein)
- SOS2 (SOS Ras/Rho guanine nucleotide exchange factor 2)
- KLHL20 (kelch like family member 20)
- WNT7A (Wnt family member 7A)
- PHKA1 (phosphorylase kinase regulatory subunit alpha 1)
- DUSP6 (dual specificity phosphatase 6)
- GSTM2 (glutathione S-transferase mu 2)
- CYLD (CYLD lysine 63 deubiquitinase)
- LIN7A (lin-7 cell polarity scaffold A)
